Organism: Homo sapiens
Source: Enrichr library LINCS L1000 Chem Pert
Set type: genes differentially expressed after treatment with a drug or compound
Resource: https://clue.io/

Up-regulated or higher (40):
- CXCL2 (C-X-C motif chemokine ligand 2)
- CD36 (CD36 molecule (CD36 blood group))
- FOSB (FosB proto-oncogene, AP-1 transcription factor subunit)
- CHMP6 (charged multivesicular body protein 6)
- NDP (norrin cystine knot growth factor NDP)
- ATF3 (activating transcription factor 3)
- OLFML3 (olfactomedin like 3)
- NPR3 (natriuretic peptide receptor 3)
- APOE (apolipoprotein E)
- VSNL1 (visinin like 1)
- ESR1 (estrogen receptor 1)
- CDH1 (cadherin 1)
- BEX1 (brain expressed X-linked 1)
- KLK10 (kallikrein related peptidase 10)
- CXCL5 (C-X-C motif chemokine ligand 5)
- TRIM22 (tripartite motif containing 22)
- HSPB8 (heat shock protein family B (small) member 8)
- CADM1 (cell adhesion molecule 1)
- TNFAIP3 (TNF alpha induced protein 3)
- DEFB1 (defensin beta 1)
- IL1B (interleukin 1 beta)
- TFAP2B (transcription factor AP-2 beta)
- CLU (clusterin)
- GSTM3 (glutathione S-transferase mu 3)
- NFKBIA (NFKB inhibitor alpha)
- IFI6 (interferon alpha inducible protein 6)
- CYB5R2 (cytochrome b5 reductase 2)
- FOLR1 (folate receptor alpha)
- KCNJ16 (potassium inwardly rectifying channel subfamily J member 16)
- CXCL3 (C-X-C motif chemokine ligand 3)
- CCL20 (C-C motif chemokine ligand 20)
- SESN1 (sestrin 1)
- CXCL8 (C-X-C motif chemokine ligand 8)
- SNAP25 (synaptosome associated protein 25)
- GPX3 (glutathione peroxidase 3)
- NR1H2 (nuclear receptor subfamily 1 group H member 2)
- CD83 (CD83 molecule)
- SERPINB9 (serpin family B member 9)
- CDKN1A (cyclin dependent kinase inhibitor 1A)
- NR4A2 (nuclear receptor subfamily 4 group A member 2)

Down-regulated or lower (22):
SNCA, MT1F, MBP, ACTN1, MYC, GUCY1A1, EXT1, MAGEA6, CREB1, ANPEP, JADE2, GPR37, DUSP6, PDGFRA, FN1, LYZ, NR2F2, DCN, EFEMP1, MAGEA3, CDKN1B, MAGEA12

Gene list: LJP005 MCF10A 3H-mitoxantrone-0.37
